Organism: Mus musculus
Source: Enrichr library RNAseq Automatic GEO Signatures Mouse
Set type: genes differentially expressed between conditions of a GEO RNA-seq study

Up-regulated or higher (250):
1110065P20Rik, 3830403N18Rik, AA986860, Abhd15, Ada, Adgre4, Aldh2, Alox15, Ankrd9, AY761184, Bad, Bambi-ps1, BC035947, Bcar3, Bco1, Bmp8a, Btg2, Ccdc71l, Ccdc85b, Ccl6, Ccn2, Cd200, Cebpd, Cend1, Cfp,
Chchd10, Cidec, Cimip5, Cisd1, Clps, Clta, Coa6, Cox5b, Cox6a1, Cox8a, Cpm, Csrnp1, Cyba, Cyp1a1, Cyp27a1, Cyth2, Ddit4, Defa-ps18, Defa17, Defa23, Defa24, Defa26, Defa3, Defa30, Defa37,
Defa38, Defa40, Dusp1, Dusp2, Dusp9, Dyrk4, Eeig1, Efhd2, Emc6, Eps8l3, Fam43a, Fhl2, Fos, Foxq1, Frat1, Frmd3, Fscn1, Fut4, Fxyd3, Gabarapl1, Gadd45g, Gal3st2b, Gatd3a, Glul, Gm10136,
Gm28042, Gpcpd1, H1f4, H2ac18, H2ac20, H2aj, H2bc15, H2bc4, H2bc8, H2bc9, H3c1, H3c10, H3c6, H3c7, H4c1, H4c3, Hba-a2, Hbegf, Herpud1, Hint1, Id1, Ier2, Ifi205, Igfbp7, Igha,
Ighg2b, Ighv1-53, Ighv1-72, Ighv1-76, Ighv1-81, Ighv10-1, Ighv10-3, Ighv11-2, Ighv2-2, Ighv2-3, Ighv3-5, Ighv5-6, Ighv7-1, Ighv9-3, Igkc, Igkv10-96, Igkv12-98, Igkv14-130, Igkv15-103, Igkv19-93, Igkv2-112, Igkv4-57-1, Igkv4-58, Igkv4-70, Igkv5-48,
Igkv6-15, Igkv8-28, Iglc1, Iglc2, Iglv2, Insig2, Iscu, Jun, Kcnk5, Kcns3, Klf13, Klf15, Klf2, Klf9, Kynu, Lifr, Ly6m, Maff, Map1lc3b, Mcl1, Mfap4, Midn, Mogat1, Mrpl34, Mt1,
Mt2, Mymx, N4bp2l1, Naa38, Ndufa3, Ndufab1, Ndufaf8, Nfkbia, Npy, Osbpl1a, Pck1, Pdcd5, Pdhb, Pdia2, Pdlim2, Peds1, Per1, Pfdn1, Pfkfb3, Pigx, Pim3, Pla2g2a, Plk3, Pmaip1, Polr1d,
Polr2k, Prkag3, Prr13, Ptger4, Ptprcap, Ramp2, Rasd1, Rasgef1b, Reg1, Reg3g, Reg4, Retnlg, Retreg1, Rgcc, Rhob, Rnase1, Rnaseh2c, Zfp36, Romo1, RP23-139E6.1, Rpl13, Rpl36, Rpl37, Rpl39, Rplp2,
Rps21, Rps28, Rps29, Rps4l, Sgk1, Six6, Slc13a2, Slc23a4, Slc28a2, Slc28a2b, Slc43a3, Slc50a1, Slco4c1, Slurp1, Smdt1, Smpdl3a, Snapc5, Snrpf, Snx20, Sparc, Spink4, Sra1, Syf2, Tacr1, Tagap,
Tcim, Tmc7, Tmem134, Tmem37, Tmsb10, Tnip1, Tob2, Trappc6b, Trp53inp1, Tsc22d3, Tsku, Ttc36, Ttr, Txnip, Ubald2, Ugt1a9, Vegfa, Vegfc, Vwa1, Wfdc21, Yeats4, Ypel5, Zbtb16, Zfp622, Zfyve21

Down-regulated or lower (250):
Igfbp5, Pask, Gm7336, Gm14048, Elapor2, Tmem238l, Psat1, Plscr2, Nlgn2, Zan, Pkd1l2, Cfap61, Ces2c, Ibtk, Capza1b, Ugt1a7c, Rmi2, Gm6483, Gsdma, Dgat2l6, Dbi, Cpa3, Exph5, Acadl, Matr3-ps2,
Shtn1, Otol1, Gfi1b, Ppp1r3b, Degs1l, 4930563M21Rik, Sh2d4a, Lipg, Stk40, Gm5891, Vsx2, Shroom1, Gprasp3, Cyp2j9, Gm16071, Adam4, Or2v1, Gm4734, Cit, Prm2, Rps23rg1, Bcor, 5730596B20Rik, Ces2a, Dicer1,
GM20388, Gm8367, Lingo1, Hoxa3, Zfp11, Gm18301, Phxr4, Mast1, Ddx24, Zfp558, Tcf23, Zfp975, Gm6745, Cdca7l, Hmgcs2, 1700128F08Rik, Cxcl3, Gm21451, Gm20445, Ccnf, Gm12439, Gm20708, Rtkn2, BC023105, Gm28466,
Rpap3-ps2, Gm10563, Cldn2, Gm17546, Hcfc1, Gm14780, Amot, Tmem74b, Septin11, Gm13378, Aldh8a1, Gm3029, Nphs1, Gm5316, Gm4707, Tfcp2l1, Pou3f3, Pramel21, Msantd4, Chrnb3, D130043K22Rik, Or11a6-ps1, Gm44651, B020004C17Rik, Wscd2,
Gm43213, Slc22a3, Gm8498, Pla2g4b, Mapt, Gm13108, Xpo5, Hspa5, Rad51c, Tdrd1, G6pc3, Tfrc, Pom121, Gm5784, Gm9881, Ankle1, Mcpt2, Nr0b2, Otoa, Smyd5, Bend3, Champ1, Slc35f4, Alg6, Gm5459,
Gm16236, E2f7, Cfap65, H2-Aa, Gm34139, GM17545, Pyroxd2, Zfp462, Cxcl11, Noc2l, Hjurp, Paqr6, S1pr5, Knstrn, Zfp202, Oscp1, Bcorl1, Maob, Ugt2b1, Gm15667, Cep152, Irgm1, Mpl, 2810459M11Rik, Armc8,
Zbtb32, Ttll12, Gm17230, Gm29609, Rimbp2, Gm6478, Gm5389, Mta1, Gm28168, BC030867, Sgpp2, Igsf9b, Gata5, Rbbp8nl, Gm9531, Slfn10, Gm18254, Cps1, Pcdh18, Gm11252, Acacb, Mogs, Dnah8, Hunk, Mcpt1,
Casp8, Semp2l1, Lin7b, Plg, Gm17906, Cpt1a, Grk6, Ntng1, Ca12, Uspl1, Zbed6, Abcd4, Cntnap4, Cd74, Ephb2, Catsperg2, Chtf18, Camk1d, Gm15372, Ces2d-ps, Fntb, Nup85, Tbl2, Cadm3, Parp11,
Gm8113, Inpp5j, 4933415A04Rik, Bdnf, 1700001J11Rik, 5830417I10Rik, Nlrp1b, Grwd1, Syna, Dcdc5, Fign, Senp5, Gm20648, Oscar, Gm10662, Gm38247, Gpr45, Gm27149, Coro2b, Gm13130, F830016B08Rik, Gm21013, Pelp1, Gm15368, Gm45140,
Gm26992, Ino80, Gm27228, Gabrg3, Or10ad1, Rps15a-ps6, Mcph1, Ankub1, Dpysl5, Scd3, Akap1, Gm8506, C87977, RP23-234F23.1, Pprc1, Scn8a, Hr, Rrp1b, Gm14441, Nde1, Pax3, Spaca7b, Mcm6, Nkain1, Tdrkh

Gene set: Ha107 Conditioned Unconditioned Germ-Free GSE102543 1
Study: GSE102543
